# CPC001 VCAP 24H-sertaconazole nitrate-10.0

Organism: Homo sapiens
Source: Enrichr library LINCS L1000 Chem Pert
Set type: genes differentially expressed after treatment with a drug or compound
Resource: https://clue.io/

Up-regulated or higher (7):
CD7, JADE2, DHRS2, CRYZ, ATXN7L1, CDKN2D, AKT1

Down-regulated or lower (2):
INTS9 PDE4DIP
